Gene set: CPC001 PC3 24H-sb 225002-10.0
Species: Homo sapiens
Database: Enrichr library LINCS L1000 Chem Pert
Set type: genes differentially expressed after treatment with a drug or compound
Resource: https://clue.io/

Up-regulated or higher (56):
KLRC3, SOX11, DCSTAMP, TMEM8B, CCHCR1, ZNHIT3, ERG, PPP1R14B, PAGR1, ACKR4, PHKB, TMT1A, NPPB, RPN1, CAPN10, LAMB4, TGFB2, COPZ1, OGFOD1, UBE2C, KDM4C, EPOR, PSG3, DRAM1, PNOC,
APOA1, CYP51A1, PUM2, CD8B, ZNF512B, CCDC25, WSB2, ADAM17, IMPG1, WNT7A, HROB, XK, SLC26A1, PPP1R13L, DNAJC4, BCAT2, ANXA11, ZNF787, CAPN9, EPHX2, NOX1, OPRM1, SLC14A2, MAP4K5, OR1D2,
IL15, ACAA2, RREB1, PTK2B, EMC7, DKFZP434A062

Down-regulated or lower (37):
- DCUN1D4 (defective in cullin neddylation 1 domain containing 4)
- SESN1 (sestrin 1)
- FOLH1 (folate hydrolase 1)
- ATF1 (activating transcription factor 1)
- DUSP3 (dual specificity phosphatase 3)
- BNC2 (basonuclin zinc finger protein 2)
- IKBKE (inhibitor of nuclear factor kappa B kinase subunit epsilon)
- GFPT1 (glutamine--fructose-6-phosphate transaminase 1)
- PSMA7 (proteasome 20S subunit alpha 7)
- CTRL (chymotrypsin like)
- MYL9 (myosin light chain 9)
- TMEM109 (transmembrane protein 109)
- DLEC1 (DLEC1 cilia and flagella associated protein)
- AGXT (alanine--glyoxylate aminotransferase)
- CASKIN2 (CASK interacting protein 2)
- PPIA (peptidylprolyl isomerase A)
- ANAPC5 (anaphase promoting complex subunit 5)
- SYPL1 (synaptophysin like 1)
- DDX4 (DEAD-box helicase 4)
- MAPKAPK2 (MAPK activated protein kinase 2)
- AMD1 (adenosylmethionine decarboxylase 1)
- TM9SF3 (transmembrane 9 superfamily member 3)
- TRAM2 (translocation associated membrane protein 2)
- WASF3 (WASP family member 3)
- IL22RA1 (interleukin 22 receptor subunit alpha 1)
- CNOT4 (CCR4-NOT transcription complex subunit 4)
- HNRNPH3 (heterogeneous nuclear ribonucleoprotein H3)
- LSR (lipolysis stimulated lipoprotein receptor)
- CLTC (clathrin heavy chain)
- MBD2 (methyl-CpG binding domain protein 2)
- ANO10 (anoctamin 10)
- CES3 (carboxylesterase 3)
- DDX3X (DEAD-box helicase 3 X-linked)
- RUVBL1 (RuvB like AAA ATPase 1)
- HFE (homeostatic iron regulator)
- AMDHD2 (amidohydrolase domain containing 2)
- ACTB (actin beta)
